# GSE242647_2_v_3_adiponectin_mouse

Organism: Mus musculus (genes given as human orthologs)
Source: Harmonizome dataset RummaGEO Drug Perturbation Signatures
Set type: drug perturbation
Association: gene-drug perturbation associations by differential expression of gene following drug perturbation
Measurement: gene expression by RNA-seq

cont cell line uv f2 cells stably expressing cadherin endotherial overexpressed untreated vs roxa apn cell line uv f2 cells stably expressing cadherin endotherial overexpressed treated roxadustat 50um adiponectin 10ug/ml 48hours (RummaGEO, )

Increased expression (1595):
HIF1A KCTD9 CD44 ZFC3H1 ATRNL1 SPRYD3 RNF24 PTPRF BNIP3 CDH23 ZFR TSR3 MRGPRE NAGLU KDM4B CNOT7 CCDC28A PFKP DNAL1 ELF4 AGBL5 CYB5R3 ARHGDIB GZF1 MAGED1
TCIM GPR162 ELL CHMP5 NECTIN2 CLYBL PGBD1 ARIH2 WBP1 HBEGF GALNT11 INSIG2 PLAUR MTURN UGDH ATG9A EDEM2 RAB18 NR1H2 UGP2 CARHSP1 MIF NBEAL1 SMURF2 AP5Z1
ALOX5AP MINDY2 PLA2G12A STAMBP SHROOM4 ZNF516 FOSL2 ARAF RHOJ CASP8 NSUN3 GFPT1 UGCG USP32 CTSA VIL1 APPL2 GOLGA7 CYP19A1 GPR17 XYLT2 CPQ TTC9 NLGN2 LMBR1L
SQLE RADIL ENDOV ANO6 ADAM17 ITGA9 GAD1 RABAC1 CLIC4 PCTP AHNAK CAST CLOCK LBH RHOB SH3BGRL3 TMEM154 KCTD16 ARID3B SMOX NTRK2 CBX7 SEMA3F PAFAH1B3 EVI5L
PRR13 VLDLR PRKCSH PPOX BOC INPP5D RAB5A ISG20 PDCD6IP RNF130 EPHA2 RUFY2 CNN2 ALDOA CLK3 DHX32 MAP1LC3A FAM168A CFLAR AMN1 LGALS3 PLD2 MAX ZBTB43 FAM171A1
GRSF1 DENND5A NDUFV3 SGTB TCF25 STX2 SLC25A1 MAML1 DNAJB1 MAPK8 ECHDC1 FLNA P2RX4 UVSSA KIAA1671 JARID2 METTL23 TMEM170B ACVR1B CTSD ATP2B1 CDK2AP2 FAM3A KCTD5 MYC
AP5B1 ANXA2 TBCEL MPZL3 SHB CCDC163 CHST3 ANKRD50 HECTD4 STRIP1 LGI2 MRS2 PER3 EMC3 PLTP DAB2IP BNIP3L MXI1 AJUBA DYRK1B MERTK ACKR3 TRIM16 P4HB MUSTN1
CCDC134 NMT2 TSPAN5 ZFYVE1 RND1 MAFK SERTAD1 VOPP1 ATP2A1 KANK3 SPRY2 SCP2 MYL6 TMEM167B PHF1 ARSA TNRC18 ACOX1 PDPR HSD3B7 CLN8 ENTPD1 CDC42BPB CHSY1 UNC119B
AKAP9 SRC SLC25A39 DPEP2 VSTM5 LRRC45 ERC2 RHOBTB1 MIMS1 PLA2G7 DENND6A SLC41A2 FBXL2 KIF1C NAA80 RPS6KA4 WSB1 PLEKHN1 FAM219A SMURF1 TNFAIP3 CZIB MBOAT2 KCNQ1 CHPF2
ZNF653 PGF INSR GPR108 MACO1 RUNDC3B HIVEP1 NIPAL1 CRELD1 ANXA3 ABI2 NKTR SPIRE1 EPHA4 SYT17 CFAP68 TUBA1A LATS2 RABL6 GDNF MAP3K1 ATP13A2 GLG1 TP53I11 TMX4
ARL3 SERINC1 HK1 FYTTD1 SLC67A2 ZEB2 PRELID1 PTPRK HIKESHI ATOSB MXD4 EIF2AK3 MMP24 RIN1 VDAC1 KLF3 SPG21 CDC50A FOXF1 ATG4C SF3B1 RBMS2 GJB4 SDCBP2 PARP3
MYO1C STK36 ZSWIM4 MMP11 BMP4 ACBD5 TNKS RCOR1 CARNS1 FBXW9 CEPT1 YIPF3 SH2D5 DNASE1L3 MAN2B2 DNAJC5 OST4 PGM2L1 LRRFIP1 QSOX1 FAU SETX MACF1 CSNK1A1 MLLT11
DRAM2 TEX264 TSHZ3 BTBD8 BCORL1 JUN PALS1 KDM7A ARPC2 CAPN2 BCL6B IRS2 CALML4 CCN2 KCTD11 SRR CCND1 CYRIB GOLGB1 GDI1 RUNDC3A JMY OGA RAB5B SLC30A7
GATA3 RAB6A CYTH3 TNFRSF8 TOR1B HOXB3 SFT2D2 CIC OCRL LDB1 CCN1 SETD5 DENND10 NT5DC3 MLLT3 UBN2 NATD1 CSNK1G1 MAST4 TRAPPC6A AGPAT4 IKZF2 IDUA NDRG4 SPSB1
SMTN PSMD8 CHAC1 CLCN3 ERO1A LASP1 CSRP1 DHX57 B3GNT3 ULK3 MCUB TBC1D8B NIBAN1 RSRP1 RARA BSN CAMK2D RHOA NUPR1 C1orf198 USP22 SASH1 STK24 ADAM8 TPM4
NPHP3 RNF14 LRP6 IKBKG ERGIC3 DNHD1 AVPI1 HMOX1 SORBS2 CALCOCO1 HIGD1A ALG9 ABHD18 TRIM41 ZBTB35 PDGFD ZC3H7A CELF2 FBXO42 GRAMD4 ITPRIPL2 RPRD1A LONRF3 AHDC1 ARNT2
LOXL4 FBH1 KLF10 SLC39A13 FAM3C VHL ARF4 MTHFSD ADGRF5 RORA PRRG2 RUSC2 SEMA4G SYNE1 TMEM60 FGD3 SDCCAG8 NOS1AP CLIP4 SUN1 PER2 C6orf62 P2RY2 RNF34 DIXDC1
PLPP1 G6PC3 THSD7A FN1 INAFM2 HACL2 PLVAP TMOD3 BHLHE40 TBC1D24 TMSB10 JMJD6 CGNL1 TRIB3 LONRF1 CARD19 CENPB CPNE2 EMCN DCTN3 CORO1B TCN2 MAFG SELENON M6PR
NOTCH4 CCDC137 RASSF9 TMEM115 MYO1H ACTG1 BAALC GARIN1B PGD JCAD TEF OAF COL12A1 SLC30A9 ST3GAL2 SLC19A2 YWHAG PANX2 AP2B1 TBC1D30 NAPRT LAMC2 DOCK7 KLHL3 F2R
DHRS1 BMAL1 PIM2 DPF1 SUZ12 ARHGAP5 WDR1 NTMT1 GPRC5A RASSF5 CDC42EP3 ABLIM3 ATG9B RIOK3 CCNG2 TOR1AIP2 SLC20A1 FRZB YPEL2 NDFIP1 TNK2 THBD CPEB2 SNAP47 GAK
TNC KIAA2013 BROX RAPGEF1 LDHA METRNL ABCA1 BACH2 ZDHHC24 GAPDH MICALL1 CYTH4 RASSF1 SPAG9 ATP7B PODXL FAM13B PRNP STX5 KLF4 MINK1 CAVIN3 IKBIP FST REST
SPIDR TANK SRGN TMEM63A YPEL3 CD55 P3H3 EAF1 PRDM8 VAPB DLC1 PXDC1 WBP1L SCAF1 DUSP5 PLAU SPRED2 DDAH1 COMT UHMK1 NHSL3 WDTC1 EID1 PTK2B PFKM
SOAT2 PHF10 RAC1 DHH PFKFB3 PRAF2 PTCH1 ESD NGEF AMPD3 S100A11 CHD9 EMILIN2 S1PR1 ADPGK GABARAP MFN2 LMF1 FBXO21 LONP1 ENTPD5 SPRED3 RSBN1 MAN1A1 ZNF446
ZNF609 ITPKC RNF144B SNAPC1 LRP10 TTC12 EFR3B RHBDD2 PHLDB1 TRIOBP AGPAT5 SMTNL2 KCNE3 PEDS1 NAGK CREBL2 POLM NOS3 CHKB PPP1R15A KLHL21 PPP2R5A TJP2 CTXND1 PHLDA1
ROCK2 AP2A2 TRIM35 ANKRD37 RCOR2 FIGNL2 TECTA CUL9 RHBDD1 PRKCG FGFR1 EME2 SIKE1 TRIP12 ALDH18A1 CWC25 ADIPOR1 OGT OS9 HDAC6 DHRS9 SERTAD2 VEGFA PGRMC2 WDCP
RNASE4 ALAS1 GNB5 PIGA RIC8A TASOR PLA2G15 RPL13A BPHL PIEZO1 RARG GARIN5A SEMA6D RBFOX2 ADGRF1 ZNF652 INPP5K WHAMM MAPK8IP3 ELAC1 ALS2CL DUSP10 RICTOR BDNF HIP1
STEAP2 KDM2A CRY2 PLIN2 RNF207 PRMT2 GLT8D1 PDLIM5 PEAR1 SPTY2D1 S100A10 CCDC9B PIM3 ACP2 SLC9D1 P4HA2 AMOTL2 RAP1B RIPK3 DBN1 LRRK1 NAB2 SARS1 ATXN7L2 KLC4
MIX23 PARP4 PDE6H NSUN2 HK2 PCID2 HERPUD2 PICALM SWAP70 ATP5F1D USP8 ZFYVE27 EXT1 PGAM1 MAGI3 FLNB YPEL5 MLLT6 PTPN22 ETFRF1 CAPN5 ABHD16A AGL MYO9B CLPTM1L
SDC4 CIRBP FADS3 ARPC1A PLBD2 TSPAN7 SOAT1 HEG1 KLHL26 TRPC1 ARHGEF11 DNAJB2 P2RX7 SLC2A1 HTATIP2 ASCC2 PRKX FNDC3A NABP1 SLC26A1 HGS RAMP3 ABCB6 TNFRSF9 CLK1
MEA1 TRIB1 FRMD6 SARAF MAP2K1 MSANTD3 GADD45B GARIN1A ORAI1 TUSC3 TLE3 TEAD1 LXN C3orf70 MAPRE3 RABEP2 PBXIP1 RING1 SLC12A4 ZDHHC1 ASAH2 ZBTB18 WDR26 FXYD5 LPIN3
POFUT2 LMLN CANT1 CDKN1B MTHFR ANKZF1 BCL9L PRUNE2 FBXL20 VAMP2 KLC1 F2RL2 PRDM16 UBE2O LEPROT MTSS1 TSC22D2 KDM6B ATP10A SNX21 C9orf72 STAM PEAK1 MTCL2 GRHPR
IER3IP1 TPM1 DUSP1 PGP JUND PPP1R14A PRKCD CCND3 GBE1 P4HA1 SIGMAR1 ESAM SPACA6 APLN SLC45A3 SULF1 MYH9 CMIP STAT6 CHMP2A MRPL43 KCNH2 ZBTB7B G6PD SEC16A
BCL2L15 ENKUR PGLYRP1 SLC1A4 KLF6 ECI2 MKRN1 RAP1GDS1 PRSS22 HMGCL KANK2 COPE RAP2A DERL1 LRBA BRAT1 SDF2 NADK2 TEPSIN VPS13D PARP6 METTL27 G3BP2 KLHL5 KDM5A
TMEM184C TSKU ATP13A3 EPM2A LAYN GNAQ RNF39 HDAC9 PPME1 CENATAC PIK3CB ITM2B PCGF5 PORCN SH3YL1 FES ZDHHC5 RAB24 MTHFD1L NAGA CIART TMEM179B DSEL NUMB TMEM230
NR1D1 ADAMTS4 ARID2 DDR2 DAAM1 MALRD1 SMAD7 ECSIT HOXB9 TSPAN33 ZMIZ1 CHRNB1 ARPC1B STC1 SLC2A8 GLIPR2 TGFBR2 BCAR3 CUL4A ARFGAP3 PDK3 FBLN2 HOOK2 PGRMC1 ZNF462
RHOC HEXB PACS1 NBR1 CDS2 SPNS2 MYO7A RECK ESYT2 GSAP RRAS2 NLRC5 GLMP ENPP5 KIAA0040 C1orf226 TSPYL2 GPR35 LRRC32 MAP6 PCDH7 EIF1B MPP2 RNF19A MYCBP2
CDA TMEM63B SLC37A4 CDKN1A PLAT KCNF1 TSPAN12 TALDO1 CD274 C5orf22 IER3 TMEM184B MYADM TET2 FAM114A1 GALC RNF181 NOXO1 LIMS2 ZDHHC12 ANKEF1 IL10RB SEC24C MEX3D METTL21A
GALK1 VPS37A CNTNAP1 STON1 SULF2 ADAM10 SLC44A1 TSC22D1 FAHD1 TP53RK C15orf62 FAM107A SUCO KCTD10 APBA3 FAM234A ODAPH KLF2 ANTXR2 LPIN2 DAZAP2 ZMYM2 SRXN1 SLC41A1 INVS
COPG1 IRF2BPL SLC35A2 GLB1 HPRT1 TMT1B GPR107 LRP1 NISCH SCCPDH BANP UBE2Z PTGS2 PGK1 ZBTB4 WSB2 BHLHE41 SBNO2 OTUD1 NECAP1 SPTBN1 ZFAND6 ANXA4 PHTF1 DAG1
TCTN1 SRSF5 FASTK TGFA PLEKHG1 KLK8 BCL2L2 RTN4 MDM2 MXRA8 LYVE1 PHOSPHO1 NOCT ERRFI1 JKAMP C9orf50 VPS13B LCOR PKP2 TSC22D4 IL13RA1 MTCL1 MAP2K4 C10orf90 VMA22
ADGRG2 STOM ANP32A ARHGEF28 ENDOG JMJD8 TBL2 ARID5A KALRN GLS ERLIN2 PAK3 EPG5 MAP3K20 MSRB1 KIF2A KDELR3 RBPJ CCNT2 NBEAL2 HCFC1R1 NFKBIZ RAPGEF2 POLK RALGAPA2
BCAR1 IFNAR1 PPARD TBC1D9 TMEM72 HAPSTR1 VPS39 SOCS3 KIFAP3 WIPI2 TEX26 KITLG SNCA TMEM259 TMBIM6 F11R MYO9A KTN1 LEMD2 SNAPIN STK39 C19orf33 SYCE2 RNASEL ASPH
CCNL1 STX7 TENM4 TNFRSF18 RNF145 SRA1 PALM2AKAP2 FHL2 ACOX3 TSPO SLC25A36 SGMS2 ATF3 PECAM1 PTPN12 DNAJC16 GOLGA2 GPX4 ALG11 SLC16A13 ITGA7 MBNL2 MAPK7 S100A6 PGM1
KIAA1191 PDK1 TNFAIP2 CYLD LGR6 ZNF654 FLT1 NARF RNF128 CFAP57 FERMT2 NUDT18 RASSF3 PAPSS1 PPP1R13L ALKBH5 PRDM4 TBC1D23 FBXO10 NR3C1 MED21 METTL25B ATAT1 PCYT1B DUSP14
PLOD2 AHNAK2 RGS16 R3HDM4 FBXL14 DIP2C PLSCR3 PLET1 TMEM45A EXOC7 LITAF ATXN7L1 SLC16A3 DDIT4 LMTK1 SAMTOR BAG2 PHC3 CCNL2 RAPH1 PTRH1 XDH TRIO CEP170 SREBF2
KPRP RFK ISCA1 DTX2 CRYZ DAP MRPL24 PDYN RAB34 CNRIP1 DNAAF9 PARP16 TMEM263 TPI1 EFCAB3 TMEM260 ATL1 SLC7A11 CCDC90B PIGQ TSPAN17 CD47 PHACTR4 PTP4A2 PSAP
BLOC1S3 SCN5A AP5M1 SHANK1 ITGB4 KDELR2 LLGL1 MEIS2 DHRS7 CCDC157 TOM1 MAPK6 NTN4 WDR54 FOXO3 HDIP1 ZNF513 PCYT2 HILPDA JUNB USP53 PPP1R3B TSC22D3 SNX13 UFSP2
CAV1 HAX1 FHIP2B RIPOR3 SRGAP3 EPS15L1 ACER2 TPBG ANKIB1 CNKSR3 GMPPA NDRG1 ZNF292 CHST1 CASP6 RNF126 EXOC6 RNF217 GOLGA1 OSGEPL1 TBKBP1 TLCD3A H6PD TMEM59 ZFAND3
TSLP SESN2 OSTF1 PKD1 RAP1GAP INF2 SMIM14 LMO7 ATP8A1 TBC1D1 LNPEP ZFR2 ACKR2 PNPLA8 PROSER2 PLEKHA2 SMG6 KLHDC8A NUMBL RPL18A OSBPL5 ZDHHC20 B4GALT3 WNK1 CTTN
FAM117B GTF2E2 NAP1L4 HDLBP TMEM71 NXF1 ACBD3 DNAJC21 PRDX5 ARFIP1 DOCK5 NRG1 LAMA5 EGLN1 GALNT3 SYNM COPZ2 FBXL17 SIRT6 ATP11B ACVRL1 VWA1 SLC10A7 PLOD1 TCP11L2
RLF ZSWIM8 ME2 SMAD3 R3HDM1 PFKL PRKAB2 DOP1B FLNC FKBP8 ADIPOR2 KBTBD7 FKBP1B VMP1 PTPN23 PLEKHB2 GPALPP1 CNIH1 GADD45A APH1B PER1 ARHGAP22 CCDC50 RGS2 GLIPR1
CLK2 TOR4A PTPRE PNRC1 ARID3A FAM114A2 SELP ACTN1 OXSR1 CD53 SHC4 EEIG2 TRIM3 GDE1 MAFF USE1 KCNA1 BMPR2 IL24 GOPC ZSWIM6 MNT CCNI RINL PLXNA4
RNF13 C5orf15 ITGB3 LRSAM1 TMEM51 WFS1 NAMPT SS18L1 ADM ITSN2 ATXN7 TSPAN15 EMP1 TOM1L2 GSN TRPT1 LDLRAP1 CRACR2B KIAA0319L CROCC FBXL5 ZFAND2A MARF1 SLC16A11 PTPRJ
BLVRB SPINT2 CNPPD1 CD34 MBOAT7 BNIP1 CIZ1 CHD2 KHNYN SNX25 CISD3 XPNPEP1 HM13 POLR3G CLDN12 SMIM3 GPRC5B ACP6 TCTA DUSP8 TMEM65 ANGPTL4 KDM5C NPEPPS TPD52
ANKRD1 BST1 LYNX1 CCDC66 AFAP1 TRPM4 CNP DCBLD2 MVP ADAM15 SAP30 MAP3K4 RRAS DGAT2 FLT4 KIAA1958 COXFA4L3 OCIAD2 TDRD7 CACFD1 PKN1 LRP5 GBA1 FNDC3B GPAT3
PFN2 MEGF8 RAP1GAP2 PROCR TMEM42 CD81 PPP1R12B C22orf23 IRGQ HAPLN4 NHLRC3 TRRAP MAP9 TMC3 BCL10 RAB11FIP5 ACSBG1 IP6K2 APBB1 SIDT2 RASSF2 SERPINE1 ZNF106 ABCC1 PRKCH
FAM161A GABBR1 EIF4EBP1 NRN1 EFHC1 SLC48A1 EPM2AIP1 FZD7 CMAS ATP8B2 ITPK1 EZR PTGES CTNND1 MIDN FAM167A FBXO32 CRHBP RABGEF1 UCKL1 NID1 PDE4B CDH26 CRIM1 BCL2L11
SAP18 KHDC4 NKIRAS2 C1orf50 COX7A2L ATXN2L COBL SYNPO NRXN3 CYTH1 FILIP1L APAF1 TXNIP SLC23A2 DUSP4 IKBKE MCF2L RHOU TSNAX SLC27A4 NICOL1 PTTG1IP ZNF395 ICMT PLXNA2
PLA2G4A MFAP3 ADD1 IGF1R TMEM127 MOV10L1 NCKIPSD DDX17 ATP6V0B TINAGL1 KAT6B RAPGEF4 PALLD PTGER4 CALD1 IFT172 TIMP2 NYNRIN RNF11 GHRL ANKRD11 HMCN1 RFT1 TP53INP2 ISOC2
PPP1R3E RGP1 PLCH2 ABR SLC27A3 YIF1A HSD17B7 SQSTM1 COQ8B GYS1 TMSB4X NINJ1 KDM3A CBLN1 XPNPEP2 RUBCN PDLIM7 FER RASA2 TIPARP VCL SAV1 PXK HOGA1 GCC1
PLXNB2 ORMDL3 GFPT2 MFAP3L ARID4B PLPP5 CDH13 FBXO4 CBLN3 FER1L6 GRB2 HTR2A C6orf120 RNFT1 SPATA6 STIM2 TK2 FEZ2 UBALD1 SSH1 TBC1D2 CSNK1E MANEA NCAM1 ADAM9
MSLN TRIM2 HDAC3 ARHGAP23 NEK1 ANXA7 RNF6 ZBTB38 SMIM15 DNAJB4 ITGAV EGLN3 TMED4 TAFAZZIN SRI PTPRN ITGB1 ABCD4 CTTNBP2NL CDON ZBTB25 CCDC6 TTYH3 ZDHHC9 DENND4B
PLPP6 DPAGT1 CD151 KCNC2 KATNIP CITED2 PLCB1 DIABLO SHC1 KMT5B SAMD4A TULP4 PKM SLC35F5 FYN MSI2 TRIP4 KMT2E PLEKHG2 NEDD9 WDFY1 APOLD1 HAGHL DIPK2A FAM162A
GPR146 ATP6V0E1 DST ARHGAP28 FMN1 PKDCC AP3M1 NOP53 NYAP1 DMTN CFAP251 ARHGEF12 FOSL1 NNMT ARL6IP5 CHCHD5 ARPC5 BSG RRAGA CYP26B1

Decreased expression (1352):
AAAS, AARSD1, AATF, ABCB1, ABCB7, ABCE1, ABCF2, ABRACL, ABTB3, ACACA, ACAD9, ACAT1, ACIN1, ACSL1, ACSL3, ACSL4, ACSL5, ACTL6A, ADAM12, ADAMTS12, ADARB1, ADGRA3, ADGRL1, ADH7, ADK,
ADSL, AEN, AFG2A, AGFG2, AGGF1, AHCTF1, AHCY, AHR, AHSA1, AIFM1, AK2, AK3, AKAP1, AKR1B1, AKT1, ALAD, ALG10, ALG8, ALYREF, AMOTL1, ANAPC1, ANAPC15, ANAPC5, ANKLE1, ANLN,
ANP32B, AP1S1, APEX1, APEX2, API5, APRT, AQR, ARHGAP11A, ARHGAP18, ARHGAP19, ARHGAP27, ARHGEF39, ARL15, ARL6IP1, ARL8B, ARMC6, ARPC3, ARRB1, ARSB, ASAP2, ASF1A, ASF1B, ASPM, ATAD2, ATAD5,
ATE1, ATF6B, ATG3, ATIC, ATM, ATP1A1, ATP1B3, ATP2A2, ATP5F1A, ATP5F1B, ATP5F1C, ATP5IF1, ATP5MC1, ATP5MC3, ATP5ME, ATP6AP2, AURKA, AURKB, AZIN1, B4GALT6, BAG1, BAMBI, BANF1, BARD1, BATF3,
BAZ1B, BCCIP, BCKDHB, BCL2L13, BCLAF1, BDP1, BID, BIRC5, BLM, BLMH, BMP1, BOP1, BORA, BPNT1, BRCA1, BRCA2, BRD3, BRIP1, BRIX1, BRMS1L, BST2, BUB1, BUB1B, BYSL, BZW1,
BZW2, C1orf159, C1QBP, C1QTNF6, C8orf58, C9orf40, CA13, CACHD1, CACYBP, CAD, CALCRL, CALM2, CAMKK2, CAND1, CANX, CARNMT1, CASP3, CASP8AP2, CBFB, CBX3, CBX5, CC2D2A, CCDC117, CCDC15, CCDC22,
CCDC86, CCDC88A, CCDC88C, CCL2, CCL5, CCNA2, CCNB1, CCNB2, CCNF, CCSAP, CCT2, CCT3, CCT4, CCT5, CCT6A, CCT7, CCT8, CD164, CD200, CD276, CD320, CDC123, CDC20, CDC25A, CDC25B,
CDC25C, CDC42EP1, CDC45, CDC6, CDC7, CDCA2, CDCA3, CDCA5, CDCA7, CDCA8, CDH24, CDK1, CDK2, CDK2AP1, CDK4, CDK5RAP2, CDKN3, CDT1, CEBPZ, CELF1, CENPA, CENPE, CENPF, CENPI, CENPL,
CENPN, CENPP, CENPQ, CENPS, CENPW, CEP128, CEP192, CEP55, CEP57L1, CEP68, CEP89, CERK, CGAS, CHAF1A, CHAF1B, CHCHD1, CHCHD3, CHCHD4, CHD1L, CHEK1, CHEK2, CHKA, CHTF18, CHTF8, CHTOP,
CIAPIN1, CIP2A, CIT, CKAP2, CKAP2L, CKAP5, CKS1B, CKS2, CLCC1, CLEC14A, CLEC1A, CLEC9A, CLSPN, CLUH, CMTM4, CNBP, CNOT2, CNOT3, CNTRL, COL13A1, COPS3, COPS4, COX5A, COX6A1, COX8A,
CPAP, CPD, CPNE3, CPSF1, CPSF2, CPSF3, CPSF6, CPT1A, CRLF3, CS, CSE1L, CSRP2, CTBP1, CTC1, CTCF, CTNNBL1, CTSL, CYB5B, CYC1, CYCS, CYP39A1, CYP51A1, CYRIA, DBF4, DBI,
DBR1, DCAF13, DCPH1, DCPS, DCTPP1, DDIAS, DDX1, DDX11, DDX20, DDX21, DDX24, DDX27, DDX31, DDX39A, DDX39B, DDX46, DEK, DENND5B, DEPDC1, DEPDC1B, DGKD, DGKZ, DGLUCY, DHFR, DHX15,
DHX29, DHX30, DHX33, DHX37, DHX9, DIAPH3, DIS3, DISP2, DKC1, DLGAP5, DNA2, DNAJA1, DNAJC13, DNAJC2, DNAJC3, DNAJC9, DNMT1, DOCK4, DOT1L, DPY19L1, DPY19L3, DRG1, DSCC1, DSN1, DTL,
DTYMK, DUT, E2F2, E2F8, ECD, ECHS1, ECI1, ECT2, EDA2R, EDARADD, EFNB2, EFTUD2, EIF1AD, EIF1AX, EIF2B1, EIF2B3, EIF2B4, EIF2S1, EIF2S3, EIF3A, EIF3D, EIF3L, EIF4A3, EIF4E, EIF4EBP2,
EIF4ENIF1, EIF4G2, EIF5A, ELAPOR2, ELAVL1, ELMO1, ELOVL5, ELOVL6, EMC8, EME1, EML4, ENOPH1, ENY2, EOGT, EP400, ERCC6L, ERI1, ERLIN1, ERMP1, ESCO2, ESPL1, ETAA1, ETF1, ETS2, EWSR1,
EXO1, EXOC3L2, EXOC5, EXOSC1, EXOSC10, EXOSC2, EXOSC8, EXOSC9, EZH2, F2RL3, FABP5, FADS1, FAF1, FAM111A, FAM168B, FAM53B, FANCA, FANCB, FANCD2, FANCI, FANCM, FARSB, FASN, FASTKD2, FAT4,
FBL, FBP1, FBXO5, FDPS, FEN1, FH, FIGNL1, FILIP1, FKBP11, FKBP3, FKBP4, FKBP9, FLI1, FLVCR1, FMNL3, FNIP2, FOXM1, FRRS1, FTSJ3, FUS, FXYD1, G3BP1, GALM, GAR1, GARRE1,
GART, GAS2L3, GCAT, GCSH, GDA, GDF11, GEMIN5, GEN1, GET4, GFM1, GGA2, GGTA1, GIMAP4, GIMAP8, GINS1, GINS2, GINS3, GJA1, GLE1, GLI3, GLO1, GLRX3, GLRX5, GLUD1, GMDS,
GMNN, GMPS, GNAI1, GNL3, GNPTAB, GOT2, GPATCH4, GPD1L, GPIHBP1, GPRASP3, GPRIN3, GPS2, GPSM2, GRN, GRWD1, GSPT1, GSTO1, GTF2H1, GTF2I, GTF3C2, GTF3C6, GTPBP1, GTPBP10, GTPBP4, GTSE1,
GUSB, GXYLT1, GYPC, H1-0, H2AX, H2AZ1, H3-3A, HACD3, HADHB, HASPIN, HAT1, HAUS3, HAUS5, HAUS6, HAUS7, HCFC1, HDAC1, HDAC2, HEATR1, HEATR3, HELLS, HELQ, HERC2, HERC6, HEY1,
HINT1, HIRIP3, HMGA2, HMGB1, HMGB2, HMGB3, HMGN1, HMGN2, HMGN5, HMMR, HNRNPA2B1, HNRNPA3, HNRNPAB, HNRNPC, HNRNPD, HNRNPDL, HNRNPLL, HNRNPR, HNRNPU, HNRNPUL1, HOXD10, HOXD8, HOXD9, HP1BP3, HPF1,
HS6ST1, HSD17B4, HSF1, HSPA4, HSPA8, HSPD1, HSPE1, HSPH1, HTRA2, HUS1, HUWE1, HYOU1, IDE, IDH2, IDH3A, IDH3B, IDH3G, IFI35, IFRD2, IL6R, IL6ST, ILDR2, ILF3, IMPA1, IMPDH2,
INCENP, ING5, INTS10, INTS3, INTS6L, INTS7, IPO5, IPO7, IPO9, IQGAP3, ITGA1, ITIH5, ITPA, IVNS1ABP, JAG1, JOSD1, JPT2, KARS1, KAT2A, KDR, KHDRBS1, KIAA0586, KIF11, KIF14, KIF15,
KIF16B, KIF18A, KIF18B, KIF20A, KIF20B, KIF22, KIF23, KIF2C, KIF4A, KMT5A, KNL1, KNOP1, KNSTRN, KNTC1, KPNA2, KPNA3, KPNA4, KPNA6, KPNB1, KTI12, L2HGDH, L3MBTL3, LAMC1, LAP3, LAPTM4B,
LARP1, LARP4, LARP7, LBR, LDB2, LGALS1, LGALS8, LGALS9, LGMN, LIG1, LIMD1, LIN54, LIN9, LIPG, LMAN1, LMNA, LMNB1, LMNB2, LMO2, LNPK, LPAR6, LPCAT1, LPCAT4, LRATD1, LRPPRC,
LRRC59, LRRC8B, LSM2, LSM3, LSM4, LSM5, LSM6, LTA4H, LTN1, LTV1, LURAP1L, LY6E, LYAR, LYL1, LYSMD2, MAD1L1, MAD2L1, MAGOHB, MAML3, MAN1A2, MAN2A1, MANF, MAP2K3, MAP4K4, MAPRE2,
MARS2, MAST2, MASTL, MAT2A, MAZ, MCM10, MCM2, MCM3, MCM4, MCM5, MCM6, MCM7, MCM8, MCMBP, MCRS1, MCU, MDC1, MDN1, MEAF6, MECR, MED1, MED14, MED22, MED4, MEF2C,
MELK, METAP1, METAP2, METRN, METTL1, METTL13, METTL16, MEX3C, MGAT4A, MICAL2, MIIP, MINDY3, MIS12, MIS18BP1, MKI67, MLH1, MMGT1, MMS22L, MNS1, MORC2, MORC4, MOSPD1, MPG, MPHOSPH10, MPHOSPH8,
MPHOSPH9, MPP1, MPZL1, MRE11, MRPL12, MRPL13, MRPL16, MRPL3, MRPL35, MRPL42, MRPS15, MRPS22, MRPS27, MRPS28, MRPS6, MRPS7, MRTO4, MSH2, MSRB3, MTAP, MTBP, MTCH2, MTDH, MTFR2, MTHFD1,
MTMR2, MTR, MTREX, MXD3, MYBBP1A, MYBL2, MYEF2, MYZAP, NAA15, NAA25, NAA50, NABP2, NACA, NAF1, NANS, NAP1L1, NASP, NAT10, NAV3, NBAS, NCAPD2, NCAPD3, NCAPG, NCAPG2, NCAPH,
NCBP1, NDC1, NDC80, NDE1, NDRG3, NDUFA10, NDUFA5, NDUFAF2, NDUFAF4, NDUFB11, NDUFS2, NEDD4, NEFL, NEIL3, NEK2, NEK6, NELFCD, NEURL3, NFATC3, NFYC, NHP2, NHSL2, NIN, NIT2, NKRF,
NMRAL1, NNT, NOA1, NOC3L, NOL10, NOL11, NOL6, NOL9, NOLC1, NONO, NOP2, NOP56, NOP58, NOPCHAP1, NPM1, NPM3, NPTXR, NQO2, NREP, NRM, NRP1, NRP2, NRROS, NSD2, NSL1,
NSMCE4A, NUCKS1, NUCLEOLIN, NUDCD1, NUDCD2, NUDT4, NUDT5, NUDT9, NUF2, NUFIP2, NUP107, NUP133, NUP153, NUP155, NUP160, NUP188, NUP205, NUP214, NUP37, NUP43, NUP54, NUP85, NUP88, NUP93, NUP98,
NUSAP1, NXT1, OAT, OBI1, ODC1, ODF2, OIP5, OLA1, OPA3, ORC2, ORC6, OTUD4, OXA1L, OXCT1, OXTR, PA2G4, PABPC4, PALD1, PARD3, PARP1, PARP12, PARP14, PARPBP, PAXIP1, PBDC1,
PBK, PCBP2, PCCA, PCLAF, PCMT1, PCNA, PCNT, PCYOX1L, PDAP1, PDCD11, PDF, PDIA5, PDIA6, PDLIM1, PDS5A, PDS5B, PDXK, PFAS, PHB1, PHF19, PHF5A, PHGDH, PI4K2A, PIF1, PIMREG,
PIN1, PIP4P2, PITPNB, PITPNC1, PITPNM2, PITRM1, PKIG, PKMYT1, PKP4, PLAA, PLEKHO1, PLK1, PLK4, PLP2, PLPBP, PLSCR2, PLXND1, PMEPA1, PMF1, PMM1, PMPCB, PNN, PNPT1, POC1A, POC1B,
POFUT3, POGLUT2, POGLUT3, POLA1, POLA2, POLD1, POLD2, POLE, POLE3, POLG, POLQ, POLR1A, POLR1B, POLR1F, POLR2M, POLR3B, POLR3H, POP5, PPA1, PPAT, PPHLN1, PPIC, PPID, PPIG, PPIL1,
PPIP5K2, PPM1D, PPM1G, PPM1K, PPP1CA, PPP1R7, PPP2R5D, PPP4R3A, PPP5C, PPRC1, PRAG1, PRC1, PRCP, PRDX1, PRDX3, PRELID3B, PREP, PRIM1, PRKAR1A, PRKAR2A, PRKD2, PRMT1, PRMT3, PRMT5, PRMT7,
PRPF19, PRPF8, PRPS1, PRPS2, PRR11, PRR5L, PSIP1, PSMA5, PSMB10, PSMB7, PSMC1, PSMC2, PSMC3IP, PSMD1, PSMD2, PSME3, PSMG2, PSPC1, PTAR1, PTGES3, PTMA, PTMS, PTP4A3, PTPA, PTPN4,
PTTG1, PUF60, PUM3, PUS1, PUS10, PUS7, PUS7L, PWP1, PWP2, PYCR3, QDPR, QSER1, QTRT2, RACGAP1, RAD18, RAD21, RAD50, RAD51, RAD51AP1, RAD54L, RAD9A, RAE1, RALGDS, RALY, RANBP1,
RANBP3, RASA1, RBBP4, RBBP7, RBL1, RBM10, RBM19, RBM28, RBM3, RCBTB2, RCC1, RCC2, RCL1, RCN1, RCN2, RDH11, RDX, RECQL, RECQL4, REPS1, RFC3, RFC5, RFWD3, RGCC, RGL1,
RIF1, RIOX2, RMI2, RNASEH2B, RNF144A, RNF213, RNF220, RNF26, RPA1, RPA2, RPAP3, RPF2, RPL10, RPL30, RPL6, RPN1, RPN2, RPP40, RPS2, RPS27L, RPS6KA2, RPS6KA3, RPS6KB1, RRM1, RRM2,
RRP12, RRP15, RRP1B, RRP9, RRS1, RSAD2, RSL1D1, RSL24D1, RTCA, RTEL1, RTRAF, RUFY1, RUVBL1, RWDD1, SACK1D, SAE1, SAMD5, SAMHD1, SASS6, SAXO6, SCARB2, SCRIB, SDHB, SEC23B, SELENOH,
SELENOP, SENP1, SEPHS2, SEPTIN2, SERBP1, SERP1, SERPINH1, SET, SF3A1, SF3A3, SF3B2, SF3B3, SFPQ, SFXN1, SGO1, SGO2, SGSM3, SH3GL3, SHCBP1, SHE, SHMT1, SHMT2, SIPA1, SIVA1, SKA1,
SKA3, SKIC3, SKP2, SLAIN2, SLBP, SLC11A2, SLC12A2, SLC14A1, SLC16A10, SLC16A6, SLC1A5, SLC25A12, SLC25A22, SLC25A32, SLC25A5, SLC31A1, SLC45A4, SLC5A3, SLC5A6, SLC75A1, SLC8A1, SMAD5, SMARCA5, SMARCC1, SMARCD1,
SMARCD2, SMC1A, SMC2, SMC3, SMC4, SMC5, SMC6, SMCHD1, SMG5, SMPD4, SMPDL3B, SND1, SNN, SNRPB, SNRPB2, SNRPD2, SNRPE, SNRPF, SNRPG, SNTB2, SNU13, SNX5, SNX9, SOD1, SOD2,
SORT1, SOX18, SP100, SPAG5, SPAST, SPC25, SPDL1, SPECC1, SPP1, SRM, SRRT, SRSF1, SRSF3, SRSF4, SRSF6, SRSF7, SSBP3, SSR1, SSR2, SSRP1, ST6GALNAC4, ST8SIA4, STAG2, STARD4, STARD7,
STAT1, STIL, STIP1, STMN1, STOML2, SUCLA2, SUMO1, SUMO3, SUPT16H, SUV39H1, SUV39H2, SYNCRIP, SYNE3, TACC3, TAL1, TAMM41, TANC1, TARDBP, TARS2, TASOR2, TBC1D2B, TBC1D31, TBC1D4, TBC1D5, TBCA,
TBL3, TCEA1, TCF12, TCF19, TCF20, TCOF1, TELO2, TEX10, TFDP1, TFDP2, TFRC, TGFBR1, TGFBR3, TGFBRAP1, THADA, THAP12, THOP1, THRAP3, TICRR, TIMELESS, TIMM13, TIMM8A, TIMP3, TIPIN, TK1,
TLE4, TMED1, TMED2, TMED5, TMEM120A, TMEM123, TMEM158, TMEM204, TMEM44, TMPO, TNFAIP1, TNFSF4, TOMM20, TOMM22, TOMM40L, TOMM5, TOMM70, TOP1, TOP2A, TOP2B, TOPBP1, TOPORS, TPCN1, TPX2, TRA2B,
TRAIP, TRAPPC13, TRDMT1, TRIM28, TRIM37, TRIP13, TRMT10A, TROAP, TSEN54, TSLIG3A, TSPAN14, TSPAN6, TSR1, TSR2, TTC27, TTC28, TTC39B, TTC7A, TTF2, TTK, TTLL4, TUBG1, TUBGCP2, TXN, TXN2,
TXNDC5, TYMS, UBA1, UBA2, UBAP2L, UBE2C, UBE2E3, UBE2L3, UBE2S, UBN1, UBQLN4, UBR1, UBTF, UCHL5, UCP2, UHRF1, UMPS, UNG, UQCRB, UQCRC2, URB1, USP1, USP10, USP12, USP15,
USP24, UTP18, UTP20, UVRAG, VAC14, VARS1, VASH2, VBP1, VCP, VDAC2, VIM, VKORC1L1, VPS13C, VPS26A, VPS35, VPS36, VRK1, WARS2, WASHC5, WDFY2, WDHD1, WDR12, WDR18, WDR43, WDR46,
WDR55, WDR62, WDR75, WDR76, WDR77, WDR82, WIPI1, XPO1, XPO4, XPO5, XPO7, XTBD1, YARS1, YBX3, YWHAQ, ZBED3, ZBED4, ZC3H15, ZFP28, ZFP41, ZGRF1, ZMYM1, ZMYND19, ZNF280B, ZNF367,
ZNF706, ZWILCH

Study: GSE242647
Link: https://rummageo.com/term-search?q=GSE242647
